Organism: Homo sapiens
Source: CM4AI KOLF21J CRISPRi Gene Perturbation Atlas, Harmonizome

Up-regulated genes (193):
AARS1, ACAA2, ADAD2, ADAM7, ADD2, ADH5, AFM, AKR1C2, ALDH1A1, ALDH5A1, ALDH8A1, AMIGO3, ANKRD61, AP1B1, ARL5A, ASB12, ASTL, ATP1A4, ATP2B1, BEND2, BTN3A3, C8orf48, C8orf90, CALHM1, CASQ2,
CATSPERH, CCNI2, CD46, CD6, CHRM1, CIB4, CIBAR1, CISD1, CLCA4, CLEC18B, CLEC4C, CLEC9A, CMTM5, CNTN6, COLEC10, CORO6, CPLANE2, CR2, CRTAP, CSNK1E, CTXND2, CXCL2, CXorf65, DHH, DMP1,
DMTN, DNAI2, DNASE1L2, DPEP2, DRC5, DYRK3, EHD1, EPX, EXOC1L, EXOC3L1, FPR3, FRS3, FUT3, GATA3, GDF9, GFAP, GOLGA8M, GPAT2, GPN3, GPR61, GSTA1, GTPBP8, H2BW2, HAS1, HERPUD2,
HILPDA, HTR4, IFI16, IL23R, IL6, ISL2, ITGA6, KCNC2, KCNE1, KCNH1, KCNH3, KCNK7, KGD4, KIAA1755, KIF19, KLK15, KLK2, KPNA7, LAMB3, LCN15, LILRB5, LIPA, LOC124903233, LONRF3, LRRC71,
LRRC74A, LVRN, LY6G5B, LY6G6F, LYZ, MAN1B1, MAPK8, MAPKAP1, MGAT4D, MSTO1, MYH7, MYO1G, MYOM3, MYOT, NAALADL2, NDUFV3, NEU4, NKX6-2, NLRP14, NOBOX, NR5A2, NT5C1B, NTMT1, NXNL1, OR2D2,
OR2T8, OR51A4, OR56A4, OR56B1, OR5V1, PCDHA3, PDS5A, PDZRN3, PERM1, PGBDF, PGM5, PLA2R1, PLIN2, PLN, POF1B, POU1F1, POU3F2, PRKCE, PRPF4, PRPH, PRR20G, PTGIR, PTGS1, PTPN20, RAB44,
RAET1E, RAX, RFPL3, RGS11, RHAG, RHEBL1, RNMT, SCARA5, SERPINA5, SERTM2, SIX6, SLC10A6, SLC19A2, SLC2A5, SLC35G6, SLC36A3, SLC9A3, SLFN11, SPDYE17, SPINK5, SPOCK2, TAF7L, TAFA3, TBX5, TCAP,
TEX48, TLR8, TM4SF1, TMEM100, TMEM270, TMEM52, TMEM71, TMIGD3, TMPRSS11F, TNFRSF17, TPPP2, TPPP3, TRIM7, URAD, VCX3B, XCR1, YIPF5, ZNF383

Silenced gene: VAX2
